Gene set: CPC012 MCF7 24H-BRD-K78559095-10.0
Species: Homo sapiens
Database: Enrichr library LINCS L1000 Chem Pert
Set type: genes differentially expressed after treatment with a drug or compound
Resource: https://clue.io/

Up-regulated or higher (57):
- ATRAID (all-trans retinoic acid induced differentiation factor)
- XK (X-linked Kx blood group antigen, Kell and VPS13A binding protein)
- ITGA2B (integrin subunit alpha 2b)
- MIA2 (MIA SH3 domain ER export factor 2)
- ADRA1A (adrenoceptor alpha 1A)
- KCTD14 (potassium channel tetramerization domain containing 14)
- PIN1P1 (peptidylprolyl cis/trans isomerase, NIMA-interacting 1 pseudogene 1)
- PPP2R5D (protein phosphatase 2 regulatory subunit B'delta)
- ANK2 (ankyrin 2)
- ARHGAP28 (Rho GTPase activating protein 28)
- IFNGR1 (interferon gamma receptor 1)
- MTMR7 (myotubularin related protein 7)
- CPNE6 (copine 6)
- OLFML2B (olfactomedin like 2B)
- PPFIBP2 (PPFIB scaffold protein 2)
- SRCAP (Snf2 related CREBBP activator protein)
- LETM1 (leucine zipper and EF-hand containing transmembrane protein 1)
- LDLRAP1 (low density lipoprotein receptor adaptor protein 1)
- ASAP2 (ArfGAP with SH3 domain, ankyrin repeat and PH domain 2)
- CAD (carbamoyl-phosphate synthetase 2, aspartate transcarbamylase, and dihydroorotase)
- L1CAM (L1 cell adhesion molecule)
- HAVCR1 (hepatitis A virus cellular receptor 1)
- ENSA (endosulfine alpha)
- NEU2 (neuraminidase 2)
- ANO10 (anoctamin 10)
- MEAK7 (MTOR associated protein MEAK7)
- UTP25 (UTP25 small subunit processome component)
- ABI2 (abl interactor 2)
- AGRN (agrin)
- PPIA (peptidylprolyl isomerase A)
- NPR2 (natriuretic peptide receptor 2)
- APOA1 (apolipoprotein A1)
- CROCCP3 (CROCC pseudogene 3)
- NTS (neurotensin)
- SPDL1 (spindle apparatus coiled-coil protein 1)
- EIF4E (eukaryotic translation initiation factor 4E)
- CLU (clusterin)
- DDX31 (DEAD-box helicase 31)
- PATJ (PATJ crumbs cell polarity complex component)
- ADA (adenosine deaminase)
- CHD5 (chromodomain helicase DNA binding protein 5)
- ARID1A (AT-rich interaction domain 1A)
- ISYNA1 (inositol-3-phosphate synthase 1)
- LDB3 (LIM domain binding 3)
- SMC3 (structural maintenance of chromosomes 3)
- ULK2 (unc-51 like autophagy activating kinase 2)
- NCKAP1 (NCK associated protein 1)
- DTNA (dystrobrevin alpha)
- OTOF (otoferlin)
- IL27RA (interleukin 27 receptor subunit alpha)
- IGF2R (insulin like growth factor 2 receptor)
- KCNF1 (potassium voltage-gated channel modifier subfamily F member 1)
- PLPBP (pyridoxal phosphate binding protein)
- ESR1 (estrogen receptor 1)
- IL21R (interleukin 21 receptor)
- ARHGEF10 (Rho guanine nucleotide exchange factor 10)
- CYP2A7P1 (cytochrome P450 family 2 subfamily A member 7 pseudogene 1)

Down-regulated or lower (76):
ASH1L, TM9SF3, EPHB3, DDB1, CNOT4, CDKN1A, BRD4, DECR1, CPLANE1, STAT5B, APOC4, PIP4K2B, TXNL4B, DNAH17, CNTLN, WDR83OS, SQOR, RTL10, RBM15B, SYPL1, CDK4, HLA-DRA, DUSP3, TIMM17B, CES3,
CEBPE, ATP2C1, ANGPTL2, NT5DC2, LSR, RAI14, NALF2, DBP, SKIC2, GAR1, ZNF862, RAB27A, CALCRL, CTNNA1, APMAP, FLT1, CDC14B, ACYP2, TPD52L2, EIF4EBP1, GABRA4, ACTB, DBT, ZNF91, ASGR2,
APOD, BLK, HAUS6, FAM13A, ATP7A, EXOSC1, GRN, ATP2A3, MYL9, HARS1, JMJD6, ADGRE5, ACTG1, FBRS, TMEM230, SATB1, AGK, BRCA2, DOCK5, TOPBP1, FAXDC2, DDR2, PGRMC1, FZD7, ANKRD2,
MNAT1
